Gene list: MBTPS2
Species: Homo sapiens
Database: Harmonizome dataset CM4AI KOLF21J CRISPRi Gene Perturbation Atlas
Description: membrane-bound transcription factor peptidase, site 2. This gene encodes a intramembrane zinc metalloprotease, which is essential in development. This protease functions in the signal protein activation involved in sterol control of transcription and the ER stress response. Mutations in this gene have been associated with ichthyosis follicularis with atrichia and photophobia (IFAP syndrome); IFAP syndrome has been quantitatively linked to a reduction in cholesterol homeostasis and ER stress response.[provided by RefSeq, Aug 2009] (NCBI Entrez Gene Database, 51360)
Set type: gene perturbation
Association: gene-gene perturbation associations by differential expression of gene A following perturbation of gene B
Measurement: gene expression by RNA-seq

Increased expression (564):
AGAP5 RTN4RL2 GLRA2 PP2D1 PPM1F IDS PFKL ZNF860 ZNF530 ISY1 CFAP52 ZNF684 ZC3H12A CAMK2N1 CHTF18 ZNF185 ZNF233 TEX261 FAM228B INSIG2 PITPNM1 ZNF621 KCNAB2 CDK5 TMEM91
C3orf70 KCNC1 LMTK3 TMEM25 MAP9 ZNF813 P3H1 SLC25A53 HPDL DSN1 PNMA2 ABHD16A ZNF783 TSACC GAS6 MYRF OMA1 BCKDK ADORA1 ZBTB6 CYTL1 GRM5 ZNG1E KIF24 SLC18A2
CACHD1 CTSL ZNF302 ZNF524 MEIOC TRPT1 PFKFB2 CARD19 TENT5D FAM241B ITGA9 SAXO2 TRMT44 PEX6 TEX30 ZNF174 CACNA1D RAD51D PRX RNASET2 SHKBP1 ID2 RAD1 USP5 PLAUR
UTP4 SFPQ ZC3H13 GATAD2B LINGO2 STK31 CCDC138 ARHGEF28 MYL7 RGS7BP ZNF500 MOCS1 COLEC11 ANG STK36 SOX15 IRAK3 CHRNB1 TTC21A ZNF660 CFAP58 ABCA3 MOCS3 SPINK2 XDH
EXO5 CLVS2 ATP8B4 PI15 QTRT1 SACK1B SACK1G ISG20 FTSJ1 AKAP14 LOC105378220 BTLA PDRG1 G6PD CXCL6 UBE2H TNFAIP1 ARHGEF17 PLK3 SIRT2 NAGA MORN2 C14orf39 TRPV3 NFKBIL1
SARDH RGPD8 BMP8A TTLL2 LEFTY2 ZNF615 ZSCAN20 MFSD6 ZNF557 ATF5 PLK1 MED19 RSPH1 GSTM4 NUDT7 TRIQK DPYSL4 PPP1R1A PPP1R1B SP1 TNFSF15 PBX4 RGL2 NME8 CHAC1
HEXIM1 GPAA1 DPYD C6orf52 RASSF7 BGLAP BMP1 LRCH4 ETV3 ADORA2A C16orf96 STX1A PAN2 STMN2 TMEM106A ZNF225 MGAT4A TNNC1 TRPC5 CADM3 PUS10 SLC1A3 APOBEC3G ANO7 MFSD1
NCDN ZNF267 ZNF444 THBS2 ARMC7 NBPF14 MASP1 IARS2 NEURL1 COMMD3 POMGNT2 DPY19L2 GM2A DNAI4 CFAP300 KICS2 DHFR2 UBE2L5 CFAP299 GCNA RTL10 H2BC8 H2BC4 IFT70A ATOSB
BRD3OS PLAAT1 TMOD1 TMOD2 FAAH PIP4P1 MMUT STYXL2 ARSL BORCS8 NAA80 RTL6 LTO1 SPMAP2L FGF22 IFI27L1 AP1B1 TOLLIP WSCD2 SLC25A10 IRF1 RAB15 INO80C BBS1 MEDAG
CD47 ELAVL3 CDC16 PIP5KL1 NECAB1 STK17B CYB5R1 GTF2IRD2B ABCC9 RYR3 ZNF284 CFL2 ATP6V0E2 GGCX RETSAT LYSMD2 GOLGA6L9 TRHDE SAMD10 STARD8 STARD6 FRY PNPLA6 GPR87 CCDC102A
ZNF687 POP5 SYT10 WDSUB1 CASKIN2 MON1A DLC1 TMEM233 SGK1 UBLCP1 NAAA FLT3LG INAFM2 TFEB RANBP6 PLCB2 CYP4V2 ZNF865 CCND3 NRIP2 WFDC2 KLF8 SYF2 C3orf18 TPGS1
HGH1 UBE3D HSPA1L ANKRD63 PXMP4 DLL3 NUTM1 FBP2 FAM20A ZDHHC23 PKIG OR2F1 MAPK1 THNSL2 MUC15 CCDC180 TECPR1 PCDHGA4 CDH12 CDH18 TMED1 NAALADL1 TCTN2 PCDHGB6 EIF5A2
CABP1 ALAS2 COL28A1 ACADVL CAV3 JMJD6 ZHX3 ME3 MPZL3 CPZ TFAP2C DACT3 UBQLN2 TCEANC CERS3 GABRB1 SLC13A4 BCL6B SMAD7 CLIC6 ZNF136 CCDC158 PCED1A NACAD CTNS
TAS2R20 ITGA2B INSL3 KCTD17 KCTD18 SLC25A35 C8orf34 MYLK4 CFAP126 TRIM9 TRIM6 CDH20 QRFP RILPL2 MPC1 GLIPR2 DLGAP3 LRRC27 CCDC175 PSMB2 STRC LIF MAP10 ZNF605 FAM151B
CDC42EP1 KCNA3 EXD3 CKMT1A CTSH MSR1 LRRC17 FAHD2A SIRPA RELT KLK7 ZNF843 ZNF846 DCDC2C KLK10 P2RX4 SLC45A1 MAP6 ABCB5 GPR68 PLAC9 MARS2 ZNF514 FOXP4 SIGLEC10
LRRC7 RRP8 THEMIS2 ITGB5 ITGB4 NEIL1 DOCK2 GOLT1A CELSR3 INPP5J CPTP MED23 APOL6 OPN1SW ZNF165 CDYL2 WNT5B KLHL26 LTB4R POLM IL17D AFG2B GALNT4 PPP1R37 TBXAS1
HMSD PTPN6 GNB3 HLA-DMA TRAM1L1 ZNF319 IFNE REEP2 CACNA2D2 PPL SLC8A3 PADI2 TRPM4 ZPLD1 VIPR1 KCNJ13 F13A1 APCDD1L SGCG DDX1 IDH3G ARHGEF6 VEGFC TULP1 ZNF823
LPXN ARID5B MAPK12 PDGFRL ANKH ZNF671 ZMYND12 ST8SIA5 SETD7 CHRM5 KIF26B TET2 TRIB3 TNRC18 AMPD2 ZNF536 SLIT1 TRAF1 HELZ2 DYRK4 ZC2HC1C NR5A2 UBTF GLRX5 ZNF121
MTFR1 PKP2 CTBP2 SLTM SMARCB1 NEDD4L ELK4 LCMT2 ADM2 SLC7A6 ASTE1 COL24A1 TAF1A SLC43A1 GDA SNX14 MORN3 SDC4 PTPN1 PHLPP1 LRRC2 LLGL2 TERF2IP EDC4 SART1
CLCN6 MREG DRAM2 ATP1A1 MEST DMXL2 HEATR5A RNLS MRC2 CERS2 CCNB2 BTBD10 PTAR1 SERPINB9 ZNF770 GLG1 EIF4A2 IST1 TANC2 ZSCAN25 ANO2 RGS3 C1orf94 ZBTB7B TNFAIP8L2-SCNM1
ARHGAP39 FRZB INKA2 ALKBH3 SPHK2 MTHFSD ZNF101 WBP1 NOTCH3 NMNAT1 KIF11 CAMKMT COMT STUM NCAPD2 OTUD7A MRPL11 TTC3 PDIA5 TERF2 FANCC VPS13D PAPOLG ATP1A2 SETD2
DDX50 TOMM34 CCNY LATS2 SOX5 IFT20 OGFOD1 PLEKHA1 HMGA1 DCAF8 DCTN4 NBPF19 CUL9 ASAH2B SH2D5 FBLL1 LXN TEKTIP1 RFNG ZNF552 WDR55 PDE7A PIGC TYSND1 GAL3ST3
HHLA1 MTARC1 RPRD1A COPS6 FRAS1 ZFAND5 DOCK6 DUSP14 ERO1A ADPRS ARHGAP1 CYB5D1 CXXC5 UBE2L3

Decreased expression (302):
NIT2, HIPK2, CAMSAP1, RPL32, DMKN, TBC1D31, UQCRC2, HMCN2, MRPL17, WARS1, SNX25, HDIP1, SYNDIG1, THAP11, PIR, ORC6, HEBP1, MLST8, IMP3, CLPX, SNN, CCDC85B, FBXO2, TMEM9, H1-4,
UFC1, SLC25A17, SH3BGRL, VEZF1, THUMPD3, TECPR2, RAB11FIP5, NAPRT, MAPK10, SLCO1A2, GK5, ZNF189, SRSF5, ROBO2, TES, EXOSC3, NAA16, RBM3, CCNT1, CORO1B, HSF1, TM9SF1, FDXR, ZNF253, SIKE1,
PEX10, DNTTIP1, CACNB2, LCK, E2F1, GSKIP, MYL6, SS18L1, PLXNA1, UBAP1, GCLM, MCPH1, SMG7, NPM1, GPR75-ASB3, SRP68, ASF1A, UQCC2, TEDC2, LRRC40, H1-2, LHFPL2, RPS2, DHFR, ZDHHC3,
H1-5, YIPF3, KIF3B, ERG28, PRR14L, ART5, CFAP97, FAXDC2, GLTP, ERGIC3, ZFTA, VPS13C, BEX4, COQ8A, DAPK1, GPS2, MGAT4B, ENO1, SCAMP2, UBA5, GTF2IRD1, DNAJC18, SPTSSA, VTI1B, ANKFY1,
ATP2C1, SEC24D, ACAA2, DDR1, RNF11, THRB, ZNF160, CAPN7, SLC17A5, CC2D2A, ANAPC13, H6PD, TIMM29, MAIP1, ADO, COLEC12, RFTN1, IER3, PLOD3, GTF2H4, ZNF891, RINT1, PABPC1L, PLSCR3, ACADSB,
COMTD1, AP4E1, MEMO1, AIM2, SUFU, PRR5L, FNIP2, MFSD11, RAB3C, ZNF217, RSAD1, GALT, ARHGAP18, ARFGAP3, BRAP, TMEM18, TALDO1, CSRP2, ESF1, HACD1, PARD3B, NDUFB10, EFS, SSC4D, NICOL1,
ADCY1, IKBIP, AGAP4, AP1S3, CCDC93, CENPV, EMC2, THSD7A, GCDH, PTK2B, DMWD, ZBTB45, SEMA6D, GFOD1, ZNF460, PPFIA3, TMEM178A, MEGF6, ZBTB9, AKT1S1, JOSD1, ZNF440, PIP5K1C, SPDYE5, TIPARP,
SMN2, MYO3A, PLPBP, CYB561, DMAC2, PPARD, PABIR2, TMEM232, ZNF205, SIK2, BPGM, EIF2AK3, RIMS3, TTC31, VPS37A, ALG2, DCAF12, POLH, SLC25A27, TSPAN12, CLEC2D, CCDC86, ZNF286A, STAP2, CYBRD1,
DNAJB4, PORCN, POLN, DDX25, DHDDS, C8orf82, VIL1, SERINC2, TRIM23, ECM2, ALDH1B1, TBCC, NKIRAS2, NLE1, STEAP3, ASCC2, HSPA1A, ADAMTSL1, RGL1, SUSD3, TMEM216, SLC35B3, ZNF232, GCNT4, NAGK,
TCEAL5, POU5F1B, CORO7, ZNF713, PIK3CA, GINM1, DDX39A, RFC2, MBIP, CCDC91, LSM7, BRI3, LRP8, GPC3, KIAA0319L, DIAPH3, RPL6, PCNX4, RNASEK, RPS4X, HINT1, GMCL1, RFX7, TMEM131L, H4C3,
AURKA, TLK1, LSM10, PRMT5, DDX5, DYNLL1, CNBP, ODC1, DIS3, CCNA2, TCEAL2, FBXL18, PSMC4, TOMM40, UIMC1, BEX1, SLC35F5, UBE2J2, ZNF417, SUPV3L1, PYGB, RBM7, HAPLN3, ZNF211, ING5,
FBXW8, SLC26A2, PTCD1, TMEM87B, AIRIM, AS3MT, SLBP, GTF2B, GPR161, LAMA3, SNX1, GRIPAP1, MTERF1, ZC3H18, GMPR2, HNRNPD, CBX3, MECR, UBQLN4, ECI2, ALG8, ZNRD2, MSANTD4, RECQL, SMDT1,
SOCS1, EBNA1BP2
